# LJP006 BT20 3H-radicicol-1.11

Organism: Homo sapiens
Source: Enrichr library LINCS L1000 Chem Pert
Set type: genes differentially expressed after treatment with a drug or compound
Resource: https://clue.io/

Up-regulated or higher (26):
MSLN, TCF7, IER5, AKR1C2, MANF, HSPA1A, IFRD2, SDF2L1, HSPA6, SCG5, HSP90B1, DNAJB9, RAD9A, IGHM, CCNA1, PPP1R15A, HMOX1, DUSP2, AUTS2, ODC1, BAG3, DNAJB1, CRELD2, JMJD6, AKR1C1,
HYOU1

Down-regulated or lower (11):
- SDC2 (syndecan 2)
- APOD (apolipoprotein D)
- SGCB (sarcoglycan beta)
- RTN2 (reticulon 2)
- CRABP2 (cellular retinoic acid binding protein 2)
- GADD45B (growth arrest and DNA damage inducible beta)
- CTSZ (cathepsin Z)
- CD24 (CD24 molecule)
- CA12 (carbonic anhydrase 12)
- CD59 (CD59 molecule (CD59 blood group))
- EFHD1 (EF-hand domain family member D1)
